Organism: Rattus norvegicus
Source: Enrichr library TG GATES 2020
Set type: genes differentially expressed in rat or human cells and tissues after a compound
Resource: https://toxico.nibiohn.go.jp/english/

Genes (19):
Anxa3, Ccdc167, Cdkn1a, Coa5, Cpap, Crem, Itgav, Lpin2, Mgam, Micu2, Mid1ip1, Paip1, Pim3, Pmepa1, Slc25a32, Slc26a8, Slc6a6, Spring1, Tstd1

Set: 14d ETP
